Compound: nadide
Species: Homo sapiens
Database: DSigDB
Evidence: expression signature from Connectivity Map microarrays

Down in HL60 cells (1):
- SLC16A3 (solute carrier family 16 member 3)

Up in HL60 cells (3):
PLSCR1, SLC6A8, TRIB2

Down in PC3 cells (1):
- APP (amyloid beta precursor protein)

Up in PC3 cells (7):
ARL14, PTGES, PTGS2, PTHLH, RCC1, S100P, STC1
